Organism: Homo sapiens
Source: Enrichr library LINCS L1000 Chem Pert
Set type: genes differentially expressed after treatment with a drug or compound
Resource: https://clue.io/

Up-regulated or higher (111):
AAGAB, ABI2, ACD, AGO2, AKR1C3, ALDH18A1, ANKRA2, ANP32A, AP1S1, APOE, ARID4A, ARID5B, ART1, ASRGL1, ATOSB, ATP11A, ATP5F1D, BABAM2, BCKDK, BCL10, BTF3P11, C5, CCND2, CEP76, CEP85,
CHML, CLDN7, CLIP1, CMAS, CPD, CYP51A1, DCTD, DERA, DHRS7, DNAH9, EIF4E, EIF4E2, ERG, ETF1, FAIM, FAM30A, FGF14, GAPDH, GJB3, GTF2H2B, GUF1, HNRNPA3, HSPG2, HUNK, HUS1,
IL22RA1, ITGB4, JPT2, JUN, KCND3, KLHL9, LAMA2, LAMB4, LAP3, LHCGR, LOC100507009, LOXL2, LSM14A, MARS1, MLEC, MNAT1, NEU2, NOS2, NPHP4, NR0B1, NR0B2, NR3C1, NR4A2, NRIP3, NRP1,
NUDT21, PARD3, PATJ, PAX4, PDS5A, PHKB, PLCE1, PLSCR2, PPFIBP2, PPIA, PRNP, PRPF18, PSMB5, PTMA, RAP1GAP, RELB, RGS9, SHTN1, SLC27A3, SLC29A1, SPDL1, SYK, SYTL2, TAF1A, TAF4,
TBC1D1, TM4SF1, TNFAIP8, TRPM3, VEGFA, XBP1, YIPF1, YME1L1, ZNF768, ZWILCH, ZWINT

Down-regulated or lower (94):
- HNRNPH2 (heterogeneous nuclear ribonucleoprotein H2)
- PRR7 (proline rich 7, synaptic)
- PLCB3 (phospholipase C beta 3)
- DEGS1 (delta 4-desaturase, sphingolipid 1)
- CHIC2 (cysteine rich hydrophobic domain 2)
- FN1 (fibronectin 1)
- PSMA2 (proteasome 20S subunit alpha 2)
- CENPN (centromere protein N)
- FH (fumarate hydratase)
- PPP1R17 (protein phosphatase 1 regulatory subunit 17)
- H2BC8 (H2B clustered histone 8)
- EIF3B (eukaryotic translation initiation factor 3 subunit B)
- DLAT (dihydrolipoamide S-acetyltransferase)
- ALPL (alkaline phosphatase, biomineralization associated)
- CPLANE1 (ciliogenesis and planar polarity effector complex subunit 1)
- HCG4B (HLA complex group 4B)
- PTPRF (protein tyrosine phosphatase receptor type F)
- ATXN7L1 (ataxin 7 like 1)
- ABCC6 (ATP binding cassette subfamily C member 6)
- CCL22 (C-C motif chemokine ligand 22)
- AMDHD2 (amidohydrolase domain containing 2)
- ZNF783 (zinc finger protein 783)
- HEATR1 (HEAT repeat containing 1)
- SNHG20 (small nucleolar RNA host gene 20)
- ADGRB3 (adhesion G protein-coupled receptor B3)
- ZNHIT6 (zinc finger HIT-type containing 6)
- MTERF3 (mitochondrial transcription termination factor 3)
- EGFR (epidermal growth factor receptor)
- GOLGA2 (golgin A2)
- CNDP2 (carnosine dipeptidase 2)
- DLGAP1 (DLG associated protein 1)
- HDAC6 (histone deacetylase 6)
- HSPH1 (heat shock protein family H (Hsp110) member 1)
- ATP2B1 (ATPase plasma membrane Ca2+ transporting 1)
- GNAQ (G protein subunit alpha q)
- CYP1A1 (cytochrome P450 family 1 subfamily A member 1)
- ERC2-IT1 (ERC2 intronic transcript 1)
- CCL18 (C-C motif chemokine ligand 18)
- DPM3 (dolichyl-phosphate mannosyltransferase subunit 3, regulatory)
- NCOA3 (nuclear receptor coactivator 3)
- CEACAM1 (CEA cell adhesion molecule 1)
- DUSP1 (dual specificity phosphatase 1)
- CASP10 (caspase 10)
- RBM6 (RNA binding motif protein 6)
- STAT5B (signal transducer and activator of transcription 5B)
- CIB2 (calcium and integrin binding family member 2)
- FXR1 (FMR1 autosomal homolog 1)
- EIF2B3 (eukaryotic translation initiation factor 2B subunit gamma)
- CREBZF (CREB/ATF bZIP transcription factor)
- ABCC8 (ATP binding cassette subfamily C member 8)
- GTF2E2 (general transcription factor IIE subunit 2)
- CACNB1 (calcium voltage-gated channel auxiliary subunit beta 1)
- CREBBP (CREB binding lysine acetyltransferase)
- LYRM1 (LYR motif containing 1)
- ARHGAP35 (Rho GTPase activating protein 35)
- CNTFR (ciliary neurotrophic factor receptor)
- IGHM (immunoglobulin heavy constant mu)
- PRB1 (proline rich protein BstNI subfamily 1)
- BABAM2 (BRISC and BRCA1 A complex member 2)
- CA4 (carbonic anhydrase 4)
- FANCI (FA complementation group I)
- CLN3 (CLN3 lysosomal/endosomal transmembrane protein, battenin)
- CEP164 (centrosomal protein 164)
- ZSCAN12 (zinc finger and SCAN domain containing 12)
- ZNHIT2 (zinc finger HIT-type containing 2)
- CDC123 (cell division cycle 123)
- ATP2C1 (ATPase secretory pathway Ca2+ transporting 1)
- MELK (maternal embryonic leucine zipper kinase)
- FXR2 (FMR1 autosomal homolog 2)
- GABRR2 (gamma-aminobutyric acid type A receptor subunit rho2)
- DHX29 (DExH-box helicase 29)
- APPBP2 (amyloid beta precursor protein binding protein 2)
- TERF2IP (TERF2 interacting protein)
- CDC14A (cell division cycle 14A)
- DHRS2 (dehydrogenase/reductase 2)
- B3GALT1 (beta-1,3-galactosyltransferase 1)
- EML3 (EMAP like 3)
- EIF1AX (eukaryotic translation initiation factor 1A X-linked)
- CHN2 (chimerin 2)
- LPAR2 (lysophosphatidic acid receptor 2)
- ZNF586 (zinc finger protein 586)
- AGK (acylglycerol kinase)
- ELSPBP1 (epididymal sperm binding protein 1)
- CSTF2 (cleavage stimulation factor subunit 2)
- ASAP3 (ArfGAP with SH3 domain, ankyrin repeat and PH domain 3)
- ZNF79 (zinc finger protein 79)
- RUVBL1 (RuvB like AAA ATPase 1)
- DNAAF2 (dynein axonemal assembly factor 2)
- CENPC (centromere protein C)
- ADM (adrenomedullin)
- AKAP13 (A-kinase anchoring protein 13)
- MYDGF (myeloid derived growth factor)
- ERGIC3 (ERGIC and golgi 3)
- CREM (cAMP responsive element modulator)

Gene list: CPC006 HCC15 6H-cot-10b-44.4
